Organism: Homo sapiens
Source: Harmonizome dataset Tahoe Therapeutics Tahoe 100M Perturbation Atlas
Set type: drug perturbation
Association: gene-drug perturbation associations by differential expression of gene following drug perturbation
Measurement: gene expression by RNA-seq

Increased expression (100):
AKAP12, POTEF, FGD4, TOP1, LMTK2, AKAP13, FKBP5, DIP2C, PTPRN2, TXNIP, FTH1, RTN4, HMGA2, MAP4K4, ESYT2, AHNAK, PELI1, CAPRIN2, PON2, PPARG, GAREM1, TBC1D8, SRRM2, SLC20A1, PLEC,
NPAS2, ERRFI1, COBLL1, ITGB1, ATP1A4, ZFP36L1, CCL20, B3GNT5, LDLRAD3, TSC22D2, ABLIM2, UAP1, TJP1, NAMPT, SAMD4A, RAPH1, SGPP2, BIRC3, PRKAG2, BCL2L1, YAP1, MUC17, ABLIM3, TRIO, GREB1L,
CHD1, ATAD2B, ITGB4, TNFRSF6B, APBB2, FOSL1, ASAP1, PTEN, UBE2E1, TJP2, RNASET2, AGFG1, KIAA0232, BCL9L, CCNL1, EPAS1, CDC42BPA, EPS8, HSPA8, DOCK5, KMT2C, PPP1R15A, RREB1, FMNL2, MT1X,
ADAM9, PTPN12, NONO, LUC7L3, DNAJB6, GPCPD1, EREG, TGM2, HIPK2, MMAB, PLEKHF2, TMEM164, CDC42BPB, SERPINE2, PLS3, TNS4, TPM4, CYRIB, TNFAIP3, TGFBR2, FLVCR2, MATR3, SHC1, IL6ST, THOC2

Decreased expression (100):
- SMURF1 (SMAD specific E3 ubiquitin protein ligase 1)
- LAMB3 (laminin subunit beta 3)
- TMSB10 (thymosin beta 10)
- ITGA2 (integrin subunit alpha 2)
- ARPC1A (actin related protein 2/3 complex subunit 1A)
- BAIAP2L1 (BAR/IMD domain containing adaptor protein 2 like 1)
- GAPDH (glyceraldehyde-3-phosphate dehydrogenase)
- TXNRD1 (thioredoxin reductase 1)
- TPT1 (tumor protein, translationally-controlled 1)
- DHRS9 (dehydrogenase/reductase 9)
- PTMA (prothymosin alpha)
- LMO7 (LIM domain 7)
- S100A10 (S100 calcium binding protein A10)
- FAM107B (family with sequence similarity 107 member B)
- ASPH (aspartate beta-hydroxylase)
- B2M (beta-2-microglobulin)
- CD55 (CD55 molecule (Cromer blood group))
- UBC (ubiquitin C)
- VCAN (versican)
- VIM (vimentin)
- DSG2 (desmoglein 2)
- PTPRR (protein tyrosine phosphatase receptor type R)
- ARHGAP42 (Rho GTPase activating protein 42)
- TAX1BP1 (Tax1 binding protein 1)
- NDRG1 (N-myc downstream regulated 1)
- ERO1A (endoplasmic reticulum oxidoreductase 1 alpha)
- ITPRID2 (ITPR interacting domain containing 2)
- HSP90B1 (heat shock protein 90 beta family member 1)
- SMAD3 (SMAD family member 3)
- HSPA5 (heat shock protein family A (Hsp70) member 5)
- STK39 (serine/threonine kinase 39)
- ARL6IP1 (ARL6 interacting reticulophagy regulator 1)
- MXD1 (MAX dimerization protein 1)
- RPL37A (ribosomal protein L37a)
- LAMC2 (laminin subunit gamma 2)
- SKAP2 (src kinase associated phosphoprotein 2)
- SACK1A (scaffolding CK1 anchoring protein A)
- RPL12 (ribosomal protein L12)
- CEACAM6 (CEA cell adhesion molecule 6)
- UBE2H (ubiquitin conjugating enzyme E2 H)
- CALM2 (calmodulin 2)
- RIOK3 (RIO kinase 3)
- EZR (ezrin)
- EGFR (epidermal growth factor receptor)
- ANXA2 (annexin A2)
- RPS27A (ribosomal protein S27a)
- RABGEF1 (RAB guanine nucleotide exchange factor 1)
- GPRC5A (G protein-coupled receptor class C group 5 member A)
- IGFBP3 (insulin like growth factor binding protein 3)
- RPLP1 (ribosomal protein lateral stalk subunit P1)
- RALGPS2 (Ral GEF with PH domain and SH3 binding motif 2)
- F3 (coagulation factor III, tissue factor)
- FTL (ferritin light chain)
- RPS3 (ribosomal protein S3)
- JMJD1C (jumonji domain containing 1C)
- SLC35F3 (solute carrier family 35 member F3)
- RPS8 (ribosomal protein S8)
- RPL35A (ribosomal protein L35a)
- KCNK1 (potassium two pore domain channel subfamily K member 1)
- FNDC3B (fibronectin type III domain containing 3B)
- UBA6 (ubiquitin like modifier activating enzyme 6)
- EXT1 (exostosin glycosyltransferase 1)
- YWHAZ (tyrosine 3-monooxygenase/tryptophan 5-monooxygenase activation protein zeta)
- RPL8 (ribosomal protein L8)
- RPS24 (ribosomal protein S24)
- PARD3 (par-3 family cell polarity regulator)
- ACTG1 (actin gamma 1)
- HMGA1 (high mobility group AT-hook 1)
- LRRFIP1 (LRR binding FLII interacting protein 1)
- SEC31A (SEC31 homolog A, COPII component)
- PGK1 (phosphoglycerate kinase 1)
- CEACAM5 (CEA cell adhesion molecule 5)
- SQSTM1 (sequestosome 1)
- SLC5A3 (solute carrier family 5 member 3)
- AKAP9 (A-kinase anchoring protein 9)
- RPLP0 (ribosomal protein lateral stalk subunit P0)
- ZSWIM6 (zinc finger SWIM-type containing 6)
- RPL34 (ribosomal protein L34)
- KLK10 (kallikrein related peptidase 10)
- RPLP2 (ribosomal protein lateral stalk subunit P2)
- GFPT1 (glutamine--fructose-6-phosphate transaminase 1)
- S100A11 (S100 calcium binding protein A11)
- ARPC2 (actin related protein 2/3 complex subunit 2)
- GULP1 (GULP PTB domain containing engulfment adaptor 1)
- ANKIB1 (ankyrin repeat and IBR domain containing 1)
- FLNB (filamin B)
- KDM3A (lysine demethylase 3A)
- ENO1 (enolase 1)
- RPS13 (ribosomal protein S13)
- GOLGA4 (golgin A4)
- VEZT (vezatin, adherens junctions transmembrane protein)
- SVIL (supervillin)
- BZW1 (basic leucine zipper and W2 domains 1)
- EIF1 (eukaryotic translation initiation factor 1)
- LDHA (lactate dehydrogenase A)
- DIAPH2 (diaphanous related formin 2)
- BRIP1 (BRCA1 interacting DNA helicase 1)
- RPL31 (ribosomal protein L31)
- TM4SF1 (transmembrane 4 L six family member 1)
- GRB10 (growth factor receptor bound protein 10)

Gene list: Betamethasone dipropionate_AsPC-1
Betamethasone dipropionate perturbation in AsPC-1 cell line (Tahoe Therapeutics)
